Set: Apalutamide_SW 900
Species: Homo sapiens
Database: Harmonizome dataset Tahoe Therapeutics Tahoe 100M Perturbation Atlas
Description: Apalutamide perturbation in SW 900 cell line (Tahoe Therapeutics)
Set type: drug perturbation
Association: gene-drug perturbation associations by differential expression of gene following drug perturbation
Measurement: gene expression by RNA-seq

Increased expression (100):
FN1 PTGS2 ITGA2 NAMPT HMGA2 AHR DCBLD2 ITGA1 FNDC3B GBE1 FTH1 CENPF GLIS3 NRIP1 NPM1 NRP1 DST PPFIBP1 RICTOR PLOD2 RUNX2 APLP2 CDH11 PHLDA1 OSMR
VEGFC HIF1A MCTP2 PELO EREG PRELID2 ETV6 HUWE1 MBD5 HIPK2 ATP2B1 FAT1 ABCA1 MKI67 RTN4 SHB TPM3 MYH9 MAP1B DOCK5 MACF1 SYT1 UBA6 VEGFA SLTM
KTN1 CLTC GPC6 TXNIP GALNT2 SLC20A1 ATP2B4 PCBP2 FRYL SMOX MAML2 MAP4K4 EFNA5 MTR SMYD3 OXR1 TXNRD1 ACTR3 MAP3K5 ZC3H11A GPCPD1 TPR CTNNB1 LRBA UBXN4
RBM39 HS2ST1 NPC1 SYNJ2 TOP2A TENT5A WWTR1 CDC42BPA SPRED1 MAP3K9 MAP4K3 PTBP3 RASAL2 FAM13A GOLPH3 BCLAF1 DYNC1H1 ETNK1 NOTCH2 ZEB2 IL6ST TGFBR2 PCM1 SON CDC73

Decreased expression (100):
- PTMA (prothymosin alpha)
- GAPDH (glyceraldehyde-3-phosphate dehydrogenase)
- TPT1 (tumor protein, translationally-controlled 1)
- CYP1B1 (cytochrome P450 family 1 subfamily B member 1)
- HLA-B (major histocompatibility complex, class I, B)
- FTL (ferritin light chain)
- TMSB10 (thymosin beta 10)
- HSPA5 (heat shock protein family A (Hsp70) member 5)
- RPL35A (ribosomal protein L35a)
- ACTG1 (actin gamma 1)
- HSP90B1 (heat shock protein 90 beta family member 1)
- IER3 (immediate early response 3)
- IFI27 (interferon alpha inducible protein 27)
- RPL31 (ribosomal protein L31)
- RPLP1 (ribosomal protein lateral stalk subunit P1)
- RPS24 (ribosomal protein S24)
- SQSTM1 (sequestosome 1)
- LOC102724023 (glutamine amidotransferase class 1 domain containing 3B)
- RPL37A (ribosomal protein L37a)
- RPS6 (ribosomal protein S6)
- TMSB4X (thymosin beta 4 X-linked)
- RPS25 (ribosomal protein S25)
- S100A6 (S100 calcium binding protein A6)
- INTS6 (integrator complex subunit 6)
- NDRG1 (N-myc downstream regulated 1)
- VIM (vimentin)
- S100A10 (S100 calcium binding protein A10)
- RPS8 (ribosomal protein S8)
- SOX4 (SRY-box transcription factor 4)
- RPL38 (ribosomal protein L38)
- HNRNPH1 (heterogeneous nuclear ribonucleoprotein H1)
- RPL34 (ribosomal protein L34)
- RPL37 (ribosomal protein L37)
- RPS29 (ribosomal protein S29)
- RPL9 (ribosomal protein L9)
- RPS11 (ribosomal protein S11)
- RPS27A (ribosomal protein S27a)
- RPS21 (ribosomal protein S21)
- RPS23 (ribosomal protein S23)
- RPL19 (ribosomal protein L19)
- RPS19 (ribosomal protein S19)
- RPL23 (ribosomal protein L23)
- MT2A (metallothionein 2A)
- EGR1 (early growth response 1)
- RPL26 (ribosomal protein L26)
- S100A9 (S100 calcium binding protein A9)
- NFE2L2 (NFE2 like bZIP transcription factor 2)
- GNAS (GNAS complex locus)
- CHCHD2 (coiled-coil-helix-coiled-coil-helix domain containing 2)
- RPLP2 (ribosomal protein lateral stalk subunit P2)
- UQCRB (ubiquinol-cytochrome c reductase binding protein)
- HSP90AA1 (heat shock protein 90 alpha family class A member 1)
- RPS16 (ribosomal protein S16)
- CD63 (CD63 molecule)
- ENO2 (enolase 2)
- MTDH (metadherin)
- EIF1 (eukaryotic translation initiation factor 1)
- TM4SF1 (transmembrane 4 L six family member 1)
- HLA-A (major histocompatibility complex, class I, A)
- RABGEF1 (RAB guanine nucleotide exchange factor 1)
- RPS13 (ribosomal protein S13)
- RPL36A (ribosomal protein L36a)
- SEMA4A (semaphorin 4A)
- LRRC23 (leucine rich repeat containing 23)
- WSB1 (WD repeat and SOCS box containing 1)
- DNAJA1 (DnaJ heat shock protein family (Hsp40) member A1)
- UBC (ubiquitin C)
- SERPINE2 (serpin family E member 2)
- RPS27 (ribosomal protein S27)
- RPS3 (ribosomal protein S3)
- SLC38A2 (solute carrier family 38 member 2)
- IFI6 (interferon alpha inducible protein 6)
- CD55 (CD55 molecule (Cromer blood group))
- PDE4D (phosphodiesterase 4D)
- SLC38A1 (solute carrier family 38 member 1)
- YWHAB (tyrosine 3-monooxygenase/tryptophan 5-monooxygenase activation protein beta)
- RPL28 (ribosomal protein L28)
- TBCA (tubulin folding cofactor A)
- EIF5B (eukaryotic translation initiation factor 5B)
- PGK1 (phosphoglycerate kinase 1)
- RPS20 (ribosomal protein S20)
- CUX1 (cut like homeobox 1)
- RPL11 (ribosomal protein L11)
- PKM (pyruvate kinase M1/2)
- SRP14 (signal recognition particle 14)
- POLR2A (RNA polymerase II subunit A)
- RPL12 (ribosomal protein L12)
- RPS14 (ribosomal protein S14)
- MYL12A (myosin light chain 12A)
- FBXO11 (F-box protein 11)
- RPLP0 (ribosomal protein lateral stalk subunit P0)
- B2M (beta-2-microglobulin)
- MCL1 (MCL1 apoptosis regulator, BCL2 family member)
- UGDH (UDP-glucose 6-dehydrogenase)
- RPS5 (ribosomal protein S5)
- RAB7A (RAB7A, member RAS oncogene family)
- HSPH1 (heat shock protein family H (Hsp110) member 1)
- AHNAK (AHNAK nucleoprotein)
- RPL8 (ribosomal protein L8)
- RPS12 (ribosomal protein S12)
